Set: nicergoline-5775
Species: Homo sapiens
Database: Harmonizome dataset CMAP Signatures of Differentially Expressed Genes for Small Molecules
Set type: small molecule perturbation
Association: gene-small molecule associations by differential expression of gene following small molecule perturbation
Measurement: gene expression by microarray

Increased expression (100):
DSCAM, IRF2BP1, TRMT9B, SOX21, NEU3, POU2F3, COX6A2, MFAP3, NRCAM, PDGFA, CEP41, KCND3, MDM4, RBFA, RFPL2, CPLANE1, MMP25, TXNRD2, ITGB6, MRC2, CD79B, OGDHL, BMP2, DOCK6, ATP9A,
SRRT, RIMS1, ZNF467, FGF1, PLIN2, CD86, CDH6, KRT38, NIPAL2, NDUFAF5, APAF1, KCNH2, SEZ6L, LINC00216, STK11, AVPR1B, ENOX1, PPP2R2B, SYT17, NPC1, CFAP69, SCAND2P, EDN3, FBXO2, STK17A,
VPS50, ACSM3, KCNMB2, ITPK1, KCNE1, PRB3, ARNT, ADAM23, ACTN3, PLAAT1, CTSF, DGCR2, MYLIP, BCAS1, GK, HOOK1, GPR17, SCN1B, TNFRSF25, DNAJC4, HFE, CUX2, POM121L2, TBXA2R, CCDC198,
MED25, ERN2, BEGAIN, SEMA4D, ADRA1D, ZP2, EPN1, PLK3, KCTD17, ITGB3, PDE6B, STON1, CPT1A, RMND5A, ZNF345, KCNG1, PAIP2B, RERE, PDE4C, BMP7, SPINK2, TAF6L, EMC1, GNG3, PDLIM7

Decreased expression (96):
- ACVR2B (activin A receptor type 2B)
- ALDH2 (aldehyde dehydrogenase 2 family member)
- ANKRD2 (ankyrin repeat domain 2)
- APBB3 (amyloid beta precursor protein binding family B member 3)
- ATAT1 (alpha tubulin acetyltransferase 1)
- ATG16L1 (autophagy related 16 like 1)
- BICC1 (BicC family RNA binding protein 1)
- C1orf105 (chromosome 1 open reading frame 105)
- C1R (complement C1r)
- C9orf40 (chromosome 9 open reading frame 40)
- CCP110 (centriolar coiled-coil protein 110)
- CLDN11 (claudin 11)
- CLEC16A (C-type lectin domain containing 16A)
- CLEC2B (C-type lectin domain family 2 member B)
- CNNM4 (cyclin and CBS domain divalent metal cation transport mediator 4)
- COBL (cordon-bleu WH2 repeat protein)
- COG4 (component of oligomeric golgi complex 4)
- CORO1A (coronin 1A)
- CRYBG1 (crystallin beta-gamma domain containing 1)
- CSF1R (colony stimulating factor 1 receptor)
- CWF19L1 (CWF19 like cell cycle control factor 1)
- CYP2J2 (cytochrome P450 family 2 subfamily J member 2)
- DCAF13 (DDB1 and CUL4 associated factor 13)
- DEF6 (DEF6 guanine nucleotide exchange factor)
- DENND4A (DENN domain containing 4A)
- DMTN (dematin actin binding protein)
- EGF (epidermal growth factor)
- EGR2 (early growth response 2)
- EIF5A2 (eukaryotic translation initiation factor 5A2)
- ELOVL4 (ELOVL fatty acid elongase 4)
- ENTPD6 (ectonucleoside triphosphate diphosphohydrolase 6)
- FBXL7 (F-box and leucine rich repeat protein 7)
- FLVCR2 (FLVCR choline and putative heme transporter 2)
- FMOD (fibromodulin)
- FSD1 (fibronectin type III and SPRY domain containing 1)
- GABBR1 (gamma-aminobutyric acid type B receptor subunit 1)
- GABRB2 (gamma-aminobutyric acid type A receptor subunit beta2)
- GAN (gigaxonin)
- GDPD3 (glycerophosphodiester phosphodiesterase domain containing 3)
- GJC1 (gap junction protein gamma 1)
- GLS2 (glutaminase 2)
- GNAZ (G protein subunit alpha z)
- H1-3 (H1.3 linker histone, cluster member)
- H2AC13 (H2A clustered histone 13)
- H2BC11 (H2B clustered histone 11)
- HDAC5 (histone deacetylase 5)
- HIRA (histone cell cycle regulator)
- HOXC4 (homeobox C4)
- HROB (homologous recombination factor with OB-fold)
- IFI44L (interferon induced protein 44 like)
- IRAK4 (interleukin 1 receptor associated kinase 4)
- KRT8P12 (keratin 8 pseudogene 12)
- LMNB1 (lamin B1)
- LMO7 (LIM domain 7)
- LOC257152
- LRP5L (LDL receptor related protein 5 like (pseudogene))
- LRRK1 (leucine rich repeat kinase 1)
- MACF1 (microtubule actin crosslinking factor 1)
- MACO1 (macoilin 1)
- METTL25B (methyltransferase like 25B)
- MRM1 (mitochondrial rRNA methyltransferase 1)
- NCS1 (neuronal calcium sensor 1)
- NEK11 (NIMA related kinase 11)
- OPA3 (outer mitochondrial membrane lipid metabolism regulator OPA3)
- OR7E156P (olfactory receptor family 7 subfamily E member 156 pseudogene)
- ORAI3 (ORAI calcium release-activated calcium modulator 3)
- PAQR6 (progestin and adipoQ receptor family member 6)
- PC (pyruvate carboxylase)
- PDE12 (phosphodiesterase 12)
- PHEX (phosphate regulating endopeptidase X-linked)
- PMCH (pro-melanin concentrating hormone)
- PRMT7 (protein arginine methyltransferase 7)
- PRRG2 (proline rich and Gla domain 2)
- PTGS2 (prostaglandin-endoperoxide synthase 2)
- PTPRE (protein tyrosine phosphatase receptor type E)
- PTPRH (protein tyrosine phosphatase receptor type H)
- RIBC2 (RIB43A domain with coiled-coils 2)
- RPL23AP32 (ribosomal protein L23a pseudogene 32)
- S100A3 (S100 calcium binding protein A3)
- SH2D2A (SH2 domain containing 2A)
- SULT2B1 (sulfotransferase family 2B member 1)
- TAB1 (TGF-beta activated kinase 1 (MAP3K7) binding protein 1)
- TFAP4 (transcription factor AP-4)
- TLR2 (toll like receptor 2)
- TMEM209 (transmembrane protein 209)
- TRPV1 (transient receptor potential cation channel subfamily V member 1)
- TRPV6 (transient receptor potential cation channel subfamily V member 6)
- TSKU (tsukushi, small leucine rich proteoglycan)
- WNT10B (Wnt family member 10B)
- ZBTB39 (zinc finger and BTB domain containing 39)
- ZFHX3 (zinc finger homeobox 3)
- ZFTA (zinc finger translocation associated)
- ZNF230 (zinc finger protein 230)
- ZNF41 (zinc finger protein 41)
- ZNF492 (zinc finger protein 492)
- ZNF671 (zinc finger protein 671)
